Organism: Homo sapiens
Source: Enrichr library LINCS L1000 Chem Pert
Set type: genes differentially expressed after treatment with a drug or compound
Resource: https://clue.io/

Up-regulated or higher (129):
AAK1, ACAA2, ACKR4, ACO2, ACTN2, ADH5, ADRA1A, AGBL5, AGFG2, AMPD2, ANGEL2, AP3B1, APMAP, APOE, ASIP, ASS1, ATF7IP, ATP6V0A2, AURKA, BAX, BEX4, BIRC2, BSPRY, C5, CCHCR1,
CCNA2, CDC14B, CDC42, CEBPZ, CFH, CHCHD7, CNKSR1, COLGALT2, COPS7B, COPS8, COQ8A, CPA2, CPNE6, CRTAP, CRY2, CTBP2, CTDSP1, CUL4A, CWH43, CXCL3, CXCL5, CZIB, DICER1, DNAH3, DNMT3L,
DTL, DUSP1, ENPP1, EPN2, FBN1, FRMPD1, FRS3, FSHB, FSHR, GADD45A, GDI2, GK, GMFB, GNAQ, GNG5, GRIK5, GTF2F1, GULP1, H1-10, HCG4B, HMBS, HMOX2, HSP90B1, HSPA1L, HSPH1,
IFNGR1, IGHM, IL16, IL22RA1, ITSN1, KAT2B, KCNA10, KCNA2, LOX, MCOLN1, MELK, MLLT11, MRM1, NREP, NSG2, OSER1, PAF1, PGRMC1, PHGDH, PKLR, PKP3, PLXDC1, PLXNA1, PNLIPRP2, PPIG,
PRDX3, PRKAG2, PRPSAP2, RADX, RETREG2, RFPL2, RFX1, RPA2, RPL31, SDHB, SEC61A2, SIKE1, SLC22A1, SLC25A13, SLC3A2, SMARCD2, SNTB2, SSBP2, STAMBP, STIMATE, SYNE2, TEDC2, TRAPPC3, VCAM1, WSB1,
YJU2, ZNF132, ZNF586, ZNF821

Down-regulated or lower (68):
AARS1, ACO2, ADM, ALX3, AMDHD2, ANO10, AOX1, AP1M2, ARID5B, ASGR1, ATP6V1C1, ATP8B4, ATP9A, B3GALT1, BAHCC1, BBIP1, BCLAF1, BET1, BGN, BIN1, BMP4, BMP7, CCL5, CD320, CISD1,
CLN8, CTRL, DIP2A, DMAC2L, DMTF1, DNAH6, DNAJB5, EHMT1, ELF5, ERAP1, ERCC5, FAM149B1, FDFT1, FGA, GNPDA1, GP2, GPR22, GUF1, HEMK1, IL27RA, LLPH, PCM1, RAC2, RANBP9, RPIA,
S100A13, SH3BP5, SYK, TNFRSF4, TSPAN3, TUBB6, UTP25, XBP1, ZNF10, ZNF783, ZNF787, ZNF79, ZNHIT2, ZNHIT3, ZNHIT6, ZNRF4, ZSCAN12, ZYX

Gene set: CPC010 A549 6H-geldanamycin-10.0
